Sinomenine_LS 180
Homo sapiens, Harmonizome dataset Tahoe Therapeutics Tahoe 100M Perturbation Atlas

Sinomenine perturbation in LS 180 cell line (Tahoe Therapeutics)

Set type: drug perturbation
Association: gene-drug perturbation associations by differential expression of gene following drug perturbation
Measurement: gene expression by RNA-seq

Increased expression (100):
HSP90B1, SLC12A2, ATP1B1, HSP90AA1, LDHA, HSP90AB1, AFF1, FAT1, MUC6, HSPD1, HSPA8, KRT18, DSPP, MYO1E, CANX, ENO1, MUC5AC, RPS8, KRT8, LMO7, CALR, NFAT5, AGR2, KLF5, EXT1,
B2M, TGFBR3, PDZD8, LGR4, RPS25, PDIA4, PDIA3, APP, N4BP2L2, KTN1, SQSTM1, UBC, MUC17, GOLGB1, DSTN, MARCHF3, RIGI, TMC5, TMTC2, IFIT2, PDE4D, CRIM1, RPS27A, TMSB4X, TPM4,
RPLP1, RPL7A, RPL3, S100A6, ZBTB20, CLCN3, EEF1A1, NUCB2, PPP1R15A, CCND1, GCLC, TFF1, KCNK1, UNC13B, EIF4G3, PKM, RPS16, MTDH, PPIB, RPS27, RPL4, IQGAP1, FTL, NEBL, NAB1,
KIF5B, RPL39, RPL27A, CEACAM5, DUSP16, AHNAK, SMAD2, LGALS3, SLC9D1, CEMIP2, P4HB, STAT1, RPL7, ZKSCAN1, SSR1, PNRC1, RPS2, UBL3, ERC2, EGFR, DNAJA1, CALM1, SLC44A1, TUBA1B, RPS23

Decreased expression (100):
NDRG1, NPSR1, VCL, PTMA, TMSB10, CEMIP, FLNB, GPHN, GRIN2B, AREG, ONECUT3, ACTN4, GPRC5A, MDM2, NCOR1, LAMA4, GMDS, TNS4, ITGB1, NALF1, ANXA2, ITGA6, UBA6, RAP1B, ESYT2,
RNF43, FAM13A, ZNF292, BIRC6, PICALM, RBPJ, SERPINB1, VMP1, MYH9, SLC2A1, PUM2, FUT8, MED13L, RBM39, ZFAND3, PNISR, TNFRSF10B, HNRNPH1, TBL1XR1, CD46, FBXW7, ARHGAP32, EZR, TANC1, CLDN4,
LOC102724023, PDLIM5, EGR1, HSD17B12, STRN3, KDM4C, LRCH1, PSME4, RIC1, YWHAZ, SBF2, TXNIP, ANTXR2, RAB3GAP1, SETD5, GREB1L, PRELID2, USP3, MGAT5, CNOT2, GAPDH, PRSS3, ANKRD11, HNRNPA2B1, NFIA,
ZMYM2, USP34, CCNY, IARS1, JUP, PRAG1, AFDN, TFG, ESRP1, EFNB2, DNAJC15, FHL2, SFPQ, SHB, SREK1, PPP2R2A, GARS1, PAN3, TRIM2, SREBF2, PPARG, EPHA2, ITGA2, CNOT1, NUP58
